Set: Loading centromere cenp new affect, PMC6981222 (Table2)
Species: Homo sapiens
Database: Enrichr library Table Mining of CRISPR Studies
Study: PMC6981222
Set type: hits from tables of published CRISPR screens

Genes (31):
- ASF1B (anti-silencing function 1B histone chaperone)
- BRCC3 (BRCA1/BRCA2-containing complex subunit 3)
- BRD2 (bromodomain containing 2)
- CBX7 (chromobox 7)
- CENPC (centromere protein C)
- GTF2H4 (general transcription factor IIH subunit 4)
- H2BC7 (H2B clustered histone 7)
- H4C13 (H4 clustered histone 13)
- H4C6 (H4 clustered histone 6)
- HCFC1 (host cell factor C1)
- HJURP (Holliday junction recognition protein)
- KIF2B (kinesin family member 2B)
- L3MBTL1 (L3MBTL histone methyl-lysine binding protein 1)
- MCM3 (minichromosome maintenance complex component 3)
- MIOS (meiosis regulator for oocyte development)
- MIS18A (MIS18 kinetochore protein A)
- MIS18BP1 (MIS18 binding protein 1)
- MRE11 (MRE11 double strand break repair nuclease)
- MYC (MYC proto-oncogene, bHLH transcription factor)
- NSD2 (nuclear receptor binding SET domain protein 2)
- OIP5 (Opa interacting protein 5)
- PMS2 (PMS1 homolog 2, mismatch repair system component)
- POLD2 (DNA polymerase delta 2, accessory subunit)
- POLR2B (RNA polymerase II subunit B)
- PPP2R1A (protein phosphatase 2 scaffold subunit Aalpha)
- SENP6 (SUMO specific peptidase 6)
- SMYD2 (SET and MYND domain containing 2)
- SUV39H2 (SUV39H2 histone lysine methyltransferase)
- SYNE1 (spectrin repeat containing nuclear envelope protein 1)
- TOX4 (TOX high mobility group box family member 4)
- WAPL (WAPL cohesin release factor)
